Epirubicin (hydrochloride)_SK-MEL-2
Homo sapiens, Harmonizome dataset Tahoe Therapeutics Tahoe 100M Perturbation Atlas

Epirubicin (hydrochloride) perturbation in SK-MEL-2 cell line (Tahoe Therapeutics)

Set type: drug perturbation
Association: gene-drug perturbation associations by differential expression of gene following drug perturbation
Measurement: gene expression by RNA-seq

Increased expression (100):
- AKAP12 (A-kinase anchoring protein 12)
- FNDC3B (fibronectin type III domain containing 3B)
- FN1 (fibronectin 1)
- HSP90AB1 (heat shock protein 90 alpha family class B member 1)
- SERPINE2 (serpin family E member 2)
- RPS3 (ribosomal protein S3)
- MSI2 (musashi RNA binding protein 2)
- PABPC1 (poly(A) binding protein cytoplasmic 1)
- GBE1 (1,4-alpha-glucan branching enzyme 1)
- GOLGA4 (golgin A4)
- RAD51B (RAD51 paralog B)
- CLIP4 (CAP-Gly domain containing linker protein family member 4)
- CENPF (centromere protein F)
- NPM1 (nucleophosmin 1)
- SREBF2 (sterol regulatory element binding transcription factor 2)
- XRCC6 (X-ray repair cross complementing 6)
- PPFIA1 (PPFI scaffold protein A1)
- HSPA8 (heat shock protein family A (Hsp70) member 8)
- ANLN (anillin, actin binding protein)
- LSAMP (limbic system associated membrane protein)
- SMAD3 (SMAD family member 3)
- KAZN (kazrin, periplakin interacting protein)
- LRMDA (leucine rich melanocyte differentiation associated)
- HSPA5 (heat shock protein family A (Hsp70) member 5)
- FHIT (fragile histidine triad diadenosine triphosphatase)
- TBC1D5 (TBC1 domain family member 5)
- SETD5 (SET domain containing 5)
- NAP1L1 (nucleosome assembly protein 1 like 1)
- OGA (O-GlcNAcase)
- IL1RAP (interleukin 1 receptor accessory protein)
- BHLHE40 (basic helix-loop-helix family member e40)
- PRELID2 (PRELI domain containing 2)
- ARL6IP1 (ARL6 interacting reticulophagy regulator 1)
- NAMPT (nicotinamide phosphoribosyltransferase)
- AKT3 (AKT serine/threonine kinase 3)
- PTPRM (protein tyrosine phosphatase receptor type M)
- FLNA (filamin A)
- DENND1A (DENN domain containing 1A)
- SRRM2 (serine/arginine repetitive matrix 2)
- RPS2 (ribosomal protein S2)
- RPL4 (ribosomal protein L4)
- PPFIBP1 (PPFIB scaffold protein 1)
- RNF145 (ring finger protein 145)
- EGLN1 (egl-9 family hypoxia inducible factor 1)
- UBE2O (ubiquitin conjugating enzyme E2 O)
- WAC (WW domain containing adaptor with coiled-coil)
- PTMA (prothymosin alpha)
- NGLY1 (N-glycanase 1)
- PRRC2C (proline rich coiled-coil 2C)
- CHST11 (carbohydrate sulfotransferase 11)
- MKI67 (marker of proliferation Ki-67)
- ZNF292 (zinc finger protein 292)
- KMT2E (lysine methyltransferase 2E (inactive))
- YEATS2 (YEATS domain containing 2)
- RPS6 (ribosomal protein S6)
- NFE2L1 (NFE2 like bZIP transcription factor 1)
- EEF1A1 (eukaryotic translation elongation factor 1 alpha 1)
- BNIP3L (BCL2 interacting protein 3 like)
- SPTBN1 (spectrin beta, non-erythrocytic 1)
- CADM1 (cell adhesion molecule 1)
- SLC39A11 (solute carrier family 39 member 11)
- TPM3 (tropomyosin 3)
- WSB1 (WD repeat and SOCS box containing 1)
- BRWD3 (bromodomain and WD repeat domain containing 3)
- TMF1 (TATA element modulatory factor 1)
- EIF4H (eukaryotic translation initiation factor 4H)
- MMP12 (matrix metallopeptidase 12)
- BIRC6 (baculoviral IAP repeat containing 6)
- NRG3 (neuregulin 3)
- TPI1 (triosephosphate isomerase 1)
- MXI1 (MAX interactor 1, dimerization protein)
- BBX (BBX high mobility group box domain containing)
- AFF3 (ALF transcription elongation factor 3)
- HUWE1 (HECT, UBA and WWE domain containing E3 ubiquitin protein ligase 1)
- SPAG9 (sperm associated antigen 9)
- RPS12 (ribosomal protein S12)
- TNNC1 (troponin C1, slow skeletal and cardiac type)
- FTH1 (ferritin heavy chain 1)
- CTNNA1 (catenin alpha 1)
- UBE2E2 (ubiquitin conjugating enzyme E2 E2)
- TNIP1 (TNFAIP3 interacting protein 1)
- HELZ (helicase with zinc finger)
- AKAP9 (A-kinase anchoring protein 9)
- COA1 (cytochrome c oxidase assembly factor 1)
- CTNNB1 (catenin beta 1)
- FAM13A (family with sequence similarity 13 member A)
- FNIP1 (folliculin interacting protein 1)
- ST13 (ST13 Hsp70 interacting protein)
- EIF3A (eukaryotic translation initiation factor 3 subunit A)
- EEF2 (eukaryotic translation elongation factor 2)
- INPP5F (inositol polyphosphate-5-phosphatase F)
- AFF4 (ALF transcription elongation factor 4)
- MAP4 (microtubule associated protein 4)
- RTN4 (reticulon 4)
- CHD1 (chromodomain helicase DNA binding protein 1)
- RBM39 (RNA binding motif protein 39)
- ZKSCAN1 (zinc finger with KRAB and SCAN domains 1)
- PEA15 (proliferation and apoptosis adaptor protein 15)
- ARHGAP21 (Rho GTPase activating protein 21)
- SEPTIN9 (septin 9)

Decreased expression (100):
- MT2A (metallothionein 2A)
- NLGN1 (neuroligin 1)
- FMN1 (formin 1)
- TMSB10 (thymosin beta 10)
- POTEF (POTE ankyrin domain family member F)
- ICAM1 (intercellular adhesion molecule 1)
- CCND1 (cyclin D1)
- IMMP2L (inner mitochondrial membrane peptidase subunit 2)
- RPL35A (ribosomal protein L35a)
- RPLP1 (ribosomal protein lateral stalk subunit P1)
- FTL (ferritin light chain)
- MT1X (metallothionein 1X)
- PITPNC1 (phosphatidylinositol transfer protein cytoplasmic 1)
- PFKFB4 (6-phosphofructo-2-kinase/fructose-2,6-biphosphatase 4)
- NDRG1 (N-myc downstream regulated 1)
- FRMD4A (FERM domain containing 4A)
- APOD (apolipoprotein D)
- ANGPTL4 (angiopoietin like 4)
- ANKRD1 (ankyrin repeat domain 1)
- GAPDH (glyceraldehyde-3-phosphate dehydrogenase)
- ACTN4 (actinin alpha 4)
- LINC02798 (long independently transcribed non-coding RNA 2798)
- RPS13 (ribosomal protein S13)
- SPARC (secreted protein acidic and cysteine rich)
- TM4SF1 (transmembrane 4 L six family member 1)
- RPL23 (ribosomal protein L23)
- HSP90AA1 (heat shock protein 90 alpha family class A member 1)
- NOTCH2 (notch receptor 2)
- ERO1A (endoplasmic reticulum oxidoreductase 1 alpha)
- ALCAM (activated leukocyte cell adhesion molecule)
- PEX5L (peroxisomal biogenesis factor 5 like)
- HNRNPA2B1 (heterogeneous nuclear ribonucleoprotein A2/B1)
- RPS21 (ribosomal protein S21)
- TBL1XR1 (TBL1X/Y related 1)
- GRID2 (glutamate ionotropic receptor delta type subunit 2)
- PDIA3 (protein disulfide isomerase family A member 3)
- RPL38 (ribosomal protein L38)
- ABL2 (ABL proto-oncogene 2, non-receptor tyrosine kinase)
- WARS1 (tryptophanyl-tRNA synthetase 1)
- ACTG1 (actin gamma 1)
- RPS23 (ribosomal protein S23)
- TPT1 (tumor protein, translationally-controlled 1)
- PHLDA1 (pleckstrin homology like domain family A member 1)
- SH3BGRL3 (SH3 domain binding glutamate rich protein like 3)
- USP34 (ubiquitin specific peptidase 34)
- SERPINA3 (serpin family A member 3)
- RANGAP1 (Ran GTPase activating protein 1)
- CST3 (cystatin C)
- HLA-A (major histocompatibility complex, class I, A)
- NT5E (5'-nucleotidase ecto)
- RPL19 (ribosomal protein L19)
- AGO2 (argonaute RISC catalytic component 2)
- CEMIP2 (cell migration inducing hyaluronidase 2)
- EIF2AK2 (eukaryotic translation initiation factor 2 alpha kinase 2)
- VDAC1 (voltage dependent anion channel 1)
- KTN1 (kinectin 1)
- IFI16 (interferon gamma inducible protein 16)
- HLA-B (major histocompatibility complex, class I, B)
- RPL34 (ribosomal protein L34)
- PFN1 (profilin 1)
- EPHA4 (EPH receptor A4)
- KDM4C (lysine demethylase 4C)
- ATXN1 (ataxin 1)
- S100A10 (S100 calcium binding protein A10)
- CNIH3 (cornichon family AMPA receptor auxiliary protein 3)
- RPL9 (ribosomal protein L9)
- TMEM117 (transmembrane protein 117)
- CD63 (CD63 molecule)
- EMP1 (epithelial membrane protein 1)
- NRXN3 (neurexin 3)
- MAGT1 (magnesium transporter 1)
- HMGA1 (high mobility group AT-hook 1)
- SPRED2 (sprouty related EVH1 domain containing 2)
- DIAPH1 (diaphanous related formin 1)
- CCNI (cyclin I)
- DCT (dopachrome tautomerase)
- DEK (DEK proto-oncogene)
- CAP1 (cyclase associated actin cytoskeleton regulatory protein 1)
- SAMD4A (sterile alpha motif domain containing 4A)
- IFIH1 (interferon induced with helicase C domain 1)
- UBAP2 (ubiquitin associated protein 2)
- INTS6 (integrator complex subunit 6)
- TFPI2 (tissue factor pathway inhibitor 2)
- FOSL1 (FOS like 1, AP-1 transcription factor subunit)
- RPL27 (ribosomal protein L27)
- MELTF (melanotransferrin)
- SLC2A3 (solute carrier family 2 member 3)
- DUSP6 (dual specificity phosphatase 6)
- KIF5C (kinesin family member 5C)
- TUBB6 (tubulin beta 6 class V)
- YIPF5 (Yip1 domain family member 5)
- CALU (calumenin)
- ZNF652 (zinc finger protein 652)
- ZSWIM6 (zinc finger SWIM-type containing 6)
- SLC39A14 (solute carrier family 39 member 14)
- RPS5 (ribosomal protein S5)
- RPS10 (ribosomal protein S10)
- ITPR2 (inositol 1,4,5-trisphosphate receptor type 2)
- TENT5A (terminal nucleotidyltransferase 5A)
- SLC38A1 (solute carrier family 38 member 1)
